Silenced gene: KAT8
Species: Homo sapiens
Database: CM4AI KOLF21J CRISPRi Gene Perturbation Atlas, Harmonizome

Up-regulated genes (287):
ZFP28, CYTIP, USP6, TNP2, CDC50B, NUTM2G, DCLK3, DIO1, PATE2, PADI1, CTRL, EFEMP2, GPR22, CIITA, MFSD6L, ACVR1C, RND1, C16orf89, FBXO6, IL12A, PMP2, CXCR4, SV2B, ACKR4, OXGR1,
NCAN, AOC3, ACKR3, HAPLN1, FCRL5, MASP2, RASA4, SMIM10L2A, OPRL1, LRRIQ1, PLEKHA2, CLTRN, NIPSNAP3B, ITIH4, PP2D1, C5orf47, SCNN1D, TDRD7, ZBTB49, C16orf96, DLX3, SLC16A6, CTAGE9, TXLNB, AP4B1,
OR2H2, EVI2B, SYNGR4, CD36, CCDC184, TGM6, ALKAL1, KLK15, CLCF1, ZNF284, SCARA3, EMILIN2, RPRM, CMTM2, EBF1, HMX2, NTSR1, KLB, USP30, PGAM2, AJAP1, ICAM1, MAT1A, TNNI2, SLC10A6,
PDZRN4, MYL3, TEX46, FIBIN, MAS1, CATSPERQ, ADORA1, CABP4, BBS5, TFEB, SMIM17, HIGD1B, P2RY8, SPDYE6, LIX1, LIX1L, CDAN1, SLC22A1, MUC15, LOC124906010, CTAGE4, ODAPH, PCDH17, RPA4, GHDC,
ARHGEF38, AGFG2, RASGRF1, SLC6A12, USP2, ERVFRD-1, DLK1, INSL6, CNGB3, LORICRIN, RGPD1, RAD9B, TCTN2, UBOX5, FGF9, PHOSPHO2-KLHL23, LDLRAD2, RUMY3, RGS4, PXDC1, FAM133A, ADAM8, GPATCH2L, OR2A14, MTERF1,
TMEM190, CBFA2T3, SERTM2, JCAD, HTR1E, VAV2, RASL11A, NOTO, ZDHHC11B, MC5R, TRAPPC10, INHA, GCNT7, ABCG2, SYT4, BTBD6, DYDC1, WNT5A, SAMD10, MS4A6E, ZNF772, PRXL2C, TRMT11, SSH3, KLRF1,
TEKT2, ECT2, PROM2, IRX5, CDH20, MXRA5, PRTG, LACC1, PCDHB6, ZNF540, BDKRB2, SYTL3, RBPJL, MEIS2, INO80B, GNRH1, PAX2, DPH1, ADGRG1, KCNIP2, EPHX4, CYP19A1, MISP3, CAPN13, CR1,
FABP1, GRIN3B, GSC2, OR56A1, C19orf67, GJA4, RAB24, MYZAP, REN, DDIT3, EVI2A, ZNF71, ZNF718, SAPCD1, NDUFB2, CFAP410, ENOPH1, APBB3, CARD6, TMEM229B, ABCG4, MEDAG, HSPB6, GRWD1, CFAP70,
ANKDD1B, IL4I1, MEIS1, RHOXF1, SMOC1, SMIM5, FITM2, CERS3, FGF11, CEP19, CRYAB, RNF168, MYH2, SPATA16, TSNAXIP1, ID4, DCLK2, STAR, ABCG5, PYY, C12orf42, C10orf143, CCDC192, CPNE5, GSTM2,
CPLANE1, MAFA, ZBTB42, H2AC6, PLA2G12B, SLC4A9, LCN12, CAPN6, BHLHE40, ZNF583, GHRHR, ACADL, PTCHD4, H4C12, CXCL14, KLF4, ZNF790, TGM2, CTF1, ASB2, FBXO47, HSPA1L, RHCE, H4C14, GPSM1,
PI15, ERAS, ARHGEF6, MYL11, GARS1, PRKDC, CCDC38, GAL3ST4, NHLH2, PABPC4L, KLRB1, ADCY5, MEOX1, PLCZ1, SYT13, SLC12A6, UBE2J2, NCF2, ENPEP, HRG, TM4SF20, SFXN3, CDH26, SCRT2, TBX6,
IFIH1, SPINK8, IBA57, F7, CYGB, INMT, H2BC8, RAMAC, F3, GATA3, PKD1, PIWIL4
